Organism: Homo sapiens
Source: Harmonizome dataset Carcinogenome Chemical Perturbation Carcinogenicity Signatures
Set type: small molecule perturbation
Association: gene-small molecule perturbation associations by differential expression of gene following small molecule perturbation
Measurement: gene expression by L1000 assay

Increased expression (31):
CHN1, BZW2, MLLT11, BACE2, HOXA10, GRWD1, RPL39L, NUDT9, CASP2, APBB2, GPATCH8, METRN, RAB31, IKBKE, HEBP1, JADE2, TNIP1, ALG3, EIF2S3, GSTZ1, DCUN1D4, SCRN1, TAC4, STXBP2, TIPARP,
TXNL4B, SKIC2, INSIG2, NAA10, TDO2, RNPS1

Decreased expression (38):
LDHD, MAPK13, NUP85, GDF15, CNDP2, ST6GALNAC2, FASTKD5, DDX3Y, CCNB2, FIS1, RRP12, PKIG, ELMO3, ALDH7A1, NRIP1, CASP7, TRIP6, FBXL12, SMURF2, RASA4B, TSKU, SLCO4C1, LLGL2, ETS1, HSPB6,
PRPF4, CASKIN2, MRPS7, CD58, TMEM94, DERA, ACAD8, ZSCAN16, ACOX1, MAPK4, FTSJ3, ZNF185, CEP131

Set: CRCGN008_HEPG2_24H:E03
[(phosphonomethyl)amino]acetic acid compound with 2-propanamine (1:1) 5.11 um perturbation at 24 h in HEPG2 (Carcinogenome)
